Set: CDK4
Organism: Homo sapiens
Source: Enrichr library LINCS L1000 CRISPR KO Consensus Sigs
Set type: genes differentially expressed after knockdown, knockout, mutation or overexpression of the named gene
Resource: https://maayanlab.cloud/sigcom-lincs/#/Download

Up-regulated or higher (243):
CXCL8, CTSD, TM4SF1, ISG15, ALOX5, STAT1, MT1HL1, PLAT, POLD4, FAM107A, SLC2A1, KRT13, RGS4, INPP4B, CYB5R1, RELB, UBE2L6, SOD2, IL1B, RGCC, ABHD4, CA12, KRT14, NQO1, ZC3H12A,
LY96, VAT1, CX3CR1, ELF3, NTRK2, BIK, PDZK1IP1, MMP7, PPP1R15A, MSLN, PLK2, COQ10B, OAS2, SQSTM1, NEU1, MVP, BCL3, FGF1, SPRR1B, RFTN1, SLC1A1, LPAR1, S100A11, GRAMD2B, ST6GALNAC2,
SERPINB1, SERPINA1, LYPD3, ECM1, NMRK1, PTHLH, SAT1, PFKFB3, MX1, SPON1, CLDN10, STC2, IL32, DNAJB9, KRT7, KLK11, ANXA1, PLEKHB1, DDA1, MT1H, DSP, MAFB, RNASET2, CD74, BHLHE41,
OPTN, SEMA5A, AHNAK, HERC6, LYPD1, DEFB1, ATF3, PIP, SUGCT, HOMER3, TCN1, RIPK2, NMI, MUC16, PHLDA2, S100P, AKR1B10, GRB7, CFB, LMCD1, SP110, BAMBI, TUBB2A, TIPARP, LAMB3,
GADD45A, MT1F, FOLR1, KLK5, EGFL6, AHNAK2, UCHL1, LOXL2, SERPINB2, TRIM16, PRAME, MSMB, SGK1, SLC2A6, ABCA1, BBOX1, HMOX1, GULP1, SAMD9, OAS1, SCGB2A1, IER3, JUNB, SLC7A11, COL6A3,
HSPA1A, TRIM29, CAP2, ADAMTS1, SLPI, AREG, TACSTD2, MX2, SRPX2, RND3, S100A9, DRC9, S100A8, GPRC5A, MT1X, CDKN1A, P4HA2, THBS2, GPR137B, CRYAB, PLK3, YPEL5, HMGA1, MT1E, IFI44L,
IL1RN, KRT6B, IRF7, KRT17, WIPI1, SPRR3, SPATS2L, KLK7, BCL2A1, CDH6, FSCN1, PON2, IFI6, PTX3, ZMAT3, FOSL2, JAG1, MEIS1, FN1, TRIM22, CAST, APOL2, POSTN, ISG20, SPRR1A,
MYOF, GJA1, LBH, FTH1, APOL1, TFPI2, STX12, ZNF185, VCAN, KLK10, GPER1, KLK6, TCIM, TRIP6, MAFF, FMO1, KLK8, DYNC1I2, IKBKE, LAMC2, SPRR2B, CCL20, DOK5, CRABP2, KYNU,
TSC22D1, DDX10, AKR1C1, IFIT3, AKR1C2, UPK1B, CYP4B1, LCN2, FADS3, AQP3, CXCL10, MT1G, TAP1, NEBL, KLHL24, ZBED2, IFIH1, TNFSF10, F2RL1, SIK1, KRT6A, IFI27, KRT5, KRT16, PLAUR,
KRT23, AQP1, HSPB8, NAMPT, CLIC5, RAB11FIP1, COL4A5, ZYX, FXYD3, TSPAN1, IFIT1, S100A12, SP100, MAP1LC3B, CD9, MDK, CSTA, HTRA1

Down-regulated or lower (246):
ADCY1 ANGEL2 ANP32E ARG2 ARL6IP1 ASF1B ASPM ATF1 ATP8A1 AURKA AURKB BARD1 BCHE BCL2 BCLAF1 BIRC5 BUB1 C7 CBX5 CCL19 CCNA2 CCNB1 CCNB2 CCNE2 CCNF
CD1E CDC20 CDC25B CDC25C CDC7 CDCA3 CDCA4 CDK1 CDK4 CDKN2C CDKN3 CEACAM5 CEBPA CENPF CENPM CENPU CEP55 CIT CKS1B COQ8A CTDSP2 DBF4 DEK DEPDC1 DHFR
DLGAP5 DNAJC9 DNMT1 DPYD DTL DUT EEF1AKMT3 EIF1AY ELP1 ENPP2 ESPL1 EZH2 FAM3C FANCI FANCL FBXO5 FEN1 FOXM1 FUBP1 FUS GINS1 GINS2 GNA11 GPSM2 GRB14
GRIA2 GTSE1 HADH HAUS4 HELLS HMGB1 HMGB2 HMGN2 HMMR HNRNPA1 HNRNPA2B1 HNRNPA3 HNRNPH3 HNRNPM HNRNPR HOXC6 IARS2 ICMT IGFBP1 IMPA2 INPP5A INSM1 IPO9 ITGB3BP KDM5D
KIF11 KIF14 KIF15 KIF18B KIF20A KIF23 KIF4A KNTC1 KRR1 LBR LGR5 LIG1 LMNB1 LMNB2 LMO3 LUC7L3 MAD2L1 MCM2 MCM3 MCM5 MCM6 MDFIC METTL1 MKI67 MPHOSPH9
MPPED2 MTHFD1 MYBL2 NCAPD2 NCAPD3 NCAPG NCAPG2 NCAPH NDC80 NEIL3 NEK2 NELL2 NEMP1 NETO2 NFYB NSD2 NTS NUCKS1 NUP107 NUP37 NUSAP1 OIP5 OLFM1 OXCT1 PAN2
PARPBP PAXIP1 PBK PBX1 PCF11 PCLAF PCNA PCSK1 PER3 PGAM1 PIMREG PLAC8 PLK1 PLK4 POLE POLE2 PRC1 PRIM1 PRKCB PSIP1 PSRC1 PTCH1 PTGES3 PTGIS PTTG1
PXMP2 RACGAP1 RAD21 RAD51AP1 RANBP1 RBBP7 REEP1 RFC3 RFC4 RMI1 RNASEH2A RPA3 RPS4Y1 RPS6KA5 RRM2 SAXO6 SCML1 SDC2 SETBP1 SHCBP1 SHMT2 SKP2 SLC37A4 SLC3A1 SMC1A
SMC4 SMCHD1 SNRPA SNRPB SNRPF SPAG5 SPC25 SPDL1 SRSF1 SRSF7 STMN1 SUB1 SUV39H1 SYNE2 TACC3 TARDBP TBC1D16 TIA1 TIMELESS TK1 TMEM106C TMEM109 TMPO TMSB15A TMT1A
TOP2A TPX2 TRA2B TRMT5 TROAP TSFM TTK TXNIP TYMS UBE2C UBE2S UBR7 UNG USP1 USP13 USP7 YEATS4 YKT6 ZDHHC6 ZNF586 ZWINT
